GOLIM4
Homo sapiens, Harmonizome dataset LINCS L1000 CMAP CRISPR Knockout Consensus Signatures

golgi integral membrane protein 4. The Golgi complex plays a key role in the sorting and modification of proteins exported from the endoplasmic reticulum. The protein encoded by this gene is a type II Golgi-resident protein. It may process proteins synthesized in the rough endoplasmic reticulum and assist in the transport of protein cargo through the Golgi apparatus. [provided by RefSeq, Jul 2008] (NCBI Entrez Gene Database, 27333)

Link: https://ncbi.nlm.nih.gov/gene/27333
Set type: gene perturbation
Association: gene-gene associations by differential expression of gene A following perturbation of gene B
Measurement: gene expression by L1000 assay

Increased expression (250):
TUBB2A, RPS4Y1, PUF60, BAMBI, CTSH, RAI14, CD59, KDM5D, NDRG2, GABRP, KLF6, GSTT1, EMX2, GRB7, HNMT, DHDDS, ISG20, HEY1, PHLDA2, MSMB, TOX3, EIF1AY, PITPNC1, CXADR, MMP10,
MPPED2, RGCC, SAT1, CD52, IGFBP2, DUSP2, ANOS1, DIPK1A, ENPP2, SERPINB9, CYB5A, WFDC2, CD9, EGR3, BPHL, RNH1, BAG3, CCNB1IP1, ACKR3, NEDD9, YBX3, NQO2, AK4, BBOX1, TANK,
PDHX, CEACAM1, AOX1, NOP53, SLC15A2, TCIM, DDX3Y, PIPOX, HSD11B1, ETNPPL, RPS5, ASRGL1, RNF167, CRYM, CLDN10, BTG1, SCGB2A1, PSMD3, EIF4E2, CLDN7, RUBCNL, TNNT1, EAF2, FGF9, NEBL,
TMSB15A, AKIRIN1, MAFF, CEMIP, PWP1, FMO5, PPP1R15A, TBC1D8, RARRES1, DHRS9, MAGEH1, PODXL, SRI, PALLD, MLPH, RPS9, IGF1, CYP1B1, ADH5, RPL14, RFC2, IL33, MME, BIK, GLO1,
PON3, TSPAN6, SELE, CCDC85B, DMTF1, SLC31A1, KRT7, SLC6A14, LEFTY1, RAMP1, BTG3, VASH2, LCK, ABCG2, VDAC1, IRF6, IL17RB, ESRP1, BHMT2, CYFIP1, CYP27A1, SERPINB6, TAGLN2, RAB11FIP1, CRIP1,
GPR137B, ELF5, DERA, MT1E, ANXA2P2, EIF3I, MRPS16, ACVR2A, AQP3, GPX1, FTH1, SAP18, CLDN8, BCL2A1, SCNN1A, PSAP, AZGP1, PLP1, RPS14P3, HSPB1, SMAD3, PIR, RND1, CD200, FKBP1B,
APOC2, EEF1D, S100A10, LZTFL1, SEC13, CCT8, ACTG2, MCM2, CYB5R2, STOM, FXYD6, DNAJB2, SPATS2L, ATF3, GMDS, MS4A1, MUC2, KCNN2, CMAHP, FZD5, SLC27A2, ANG, GABARAPL1, LMCD1, TBC1D15,
EFNB3, TMEM47, RPL29, CRK, ANXA2, BBS4, CPM, DRG1, DRC9, IER3, HSD17B6, PRPS1, CD36, TMEM176B, HPGD, PER2, C1orf54, SS18L2, PRDX1, EDN1, SEM1, TSPAN1, F3, ATP1A2, EIF3L,
MLF1, EFNA1, IDI1, CETN2, UGT2B4, CXCL5, TMA7, TTC1, ADM, SAMM50, GPX4, IER3IP1, HSPE1, ZMYM5, KLF4, C19orf53, LITAF, CCL19, SLC25A6, PAH, AKR1A1, RTN2, FMO3, ASMTL, MPDZ,
KCNN4, PAGE4, FGF13, YPEL5, GNA13, SSR3, TRAPPC6A, AHCY, MFGE8, TUBA1A, SLC1A2, DCUN1D4, PNPLA3, SPRED2, SOX4, RAB25, SIGIRR, BCL2L11, TXN, U2AF1, MYO1B, UEVLD, TACSTD2, RPP38, TNIP1

Decreased expression (248):
DNAJA3, XIC, MAGEA3, DHRS2, COL1A2, CASP10, JCHAIN, PI3, LUM, CRISP3, SIRT3, STK10, PRSS3, IL13RA2, SLPI, TPSAB1, PDGFC, CPB1, LEF1, ZMIZ1, SKP2, SLC38A1, NELL2, MPRIP, ADCY9,
PIGB, GSTM3, COL6A2, BICC1, BEX3, TMEM45A, MANSC1, PDGFRA, TMED5, KCNK3, SPRR2B, CLIC3, LEPROTL1, TMX4, GALNT3, KIF18B, UAP1, GLS, ZNF512B, TGOLN2, FBLN1, LRP8, MINK1, C2CD5, ALOX5,
S100A9, CLGN, MTA1, SMC1A, MSL2, CD320, COL3A1, DDR2, ITPR3, VCL, SORL1, PCNA, DNMT1, TIMM9, SLC35E2B, WIPF1, WWC3, TAGLN, SPEN, HDGFL3, CRTC3, GBP1, HK2, CBX5, KRT17,
SNX7, DPYD, GNG12, S100A7, LAMB1, ADNP, SERPINA1, CCP110, RHOBTB3, ID1, CHPT1, NOTCH2, HMGN3, FUT8, LAMC1, SLC39A14, MYBL1, SEL1L, STC2, TNFAIP6, FNDC3A, CDC7, NKX2-2, CSGALNACT1, SPRR3,
MTCL1, FGFR3, FAF2, ABCC1, MAGEA12, CCDC92, BLTP2, STK38, PKN2, COL5A1, CDC20, RERE, TGFB1, MMP2, GALC, DHCR24, S100A12, TMEM106C, RNF38, DENND5A, MSANTD2, PDE10A, ACD, SYNE3, FCGR3B,
TACC3, KAZN, SLC7A1, COL5A2, ZZEF1, NBPF10, NTRK2, SPRR1A, SIGMAR1, LRRC15, GNAQ, RPS6KA5, SLC38A2, TBL1X, PCCB, IFI44, SLC7A8, HIC2, KRT14, REEP5, EXOSC10, NID2, MMD, DSG3, IGFBP4,
GALNT10, MDC1, ZMYND8, ANKS1A, PMP22, FXYD5, TIMM17B, AFF1, CUX1, TVP23B, CHN1, DGKD, ZWINT, MBNL1, HHEX, TRIB3, ASPM, CLDN1, CHST12, ZBTB20, AFG2B, LGALS3BP, TNFSF13B, ESPL1, MAGEA1,
DOCK9, PRRC2C, CAV1, SLC25A13, RSAD1, ELF4, TMEM135, ENG, XK, CD70, NIBAN1, UTP14A, SLC75A1, ABHD3, KRT16, RAB8A, HOXC10, ZBTB16, RNASE1, HLTF, TCF4, CSF3R, STAB1, EXOC7, ADD3,
GDPD3, PRKAR1A, TSPAN13, DSC2, NAA40, TMEM165, VPS28, CREBBP, SNX5, PNPLA6, SLC35D1, MTF2, DYNLT1, CFD, MELK, CD163, HEXIM1, ZEB1, CENPU, TUBGCP3, PURA, RIN3, MICALL1, SMARCC2, FAM120A,
TSPAN14, BGN, C1QA, CEP55, RNF6, NEDD4, PDZK1IP1, XYLT1, USP22, SPG11, PIGG, LMNB1, GPR171, TGM1, TMEM106B, GNG11, IGFBP5, E2F2, HNRNPU, XAB2, SLC20A1, DYNLT3, IRAK1
